Tranilast-1100 mg/kg in CMC-Rat-Heart-3d
Rattus norvegicus, Enrichr library DrugMatrix

Set type: genes differentially expressed in rat or human cells and tissues after a compound
Resource: https://ntp.niehs.nih.gov/drugmatrix/

Up-regulated or higher (305):
Abra, Acaa2, Acads, Ackr3, Acox1, Actn2, Adamts1, Adprhl1, Ak3, Aldh6a1, Ankmy2, Anp32a, Anxa5, Apoo, Aqp7, Arf4, Arf5, Arl8b, Armc10, Atf3, Atosb, Atp1b1, Atp5f1a, Atp5mc1, Atp5mc3,
Atp5po, Atp6v0b, Atp6v1c1, Baat, Bag3, Baiap2, Bfar, Bhlhe41, Btg2, Bzw1, C17h6orf62-ps1, C1qc, Calm3, Canx, Ccdc47, Ccl2, Ccl5, Ccl6, Ccn2, Ccng1, Ccni, Cd14, Cd320, Cd36, Cd48,
Cd63, Cdc50a, Cdkn1a, Cebpd, Cfl1, Chst10, Ciapin1, Cidea, Cisd1, Ckm, Clic4, Clpx, Clu, Col4a1, Coq10a, Coq7, Cox5a, Cpd, Cpt1a, Cpt1b, Crem, Cryab, Csrp1, Csrp3, Ctsd,
Ctsf, Cxcl1, Cycs, Cyp2e1, Cyp4b1, Ddx24, Decr1, Depp1, Dgat2, Dram2, Dusp7, Ece1, Echs1, Egr1, Eif4a1, Eif4ebp1, Eif5, Emc3, Enc1, Esam, Etf1, Etfb, Etnk1, Fabp4, Fam162a,
Fcgrt, Fech, Fgf1, Fgl2, Fhl1, Fitm2, Fos, Fth1, G3bp2, Gadd45a, Gbe1, Gclc, Gda, Gdi2, Gem, Gfpt2, Ghdc, Glod5, Glul, Got2, Gpihbp1, Gstp1, Hadh, Hadhb, Herpud1,
Hmga2, Hmox1, Hnrnpa1, Hprt1, Hspb6, Hspb7, Hspb8, Htra3, Icam1, Ier2, Ifngr1, Ifrd1, Igfbp6, Irak2, Itgb1, Ivns1abp, Jam2, Jun, Junb, Kansl2, Kcna2, Kcnj8, Klc1, Klf4, Klf9,
Kmt5c, Lamb2, Lamtor2, Lgals3, Lmcd1, Lmod2, LOC120101643, LOC366772, LOC690109, Lrg1, Lrrfip1, Map2k1, Map2k5, Mcl1, Mdh2, Med1, Mfge8, Mmp2, Mmrn2, Mtus1, Mybpc3, Myl3, Myot, Mypn, Napa,
Ndel1, Ndufa10l1, Ndufa5, Ndufs7, Nlgn2, Nol3, Nploc4, Npm1, Nqo1, Nr0b2, Nudt4, Pabir1, Palm2akap2, Parm1, Pck1, Pdk2, Pdk4, Pdlim1, Pdlim3, Pecam1, Pecr, Penk, Per1, Pgap6, Phlda1,
Plat, Plekhb2, Pln, Pnpla2, Popdc2, Ppm1b, Ppp1ca, Ppp1r15a, Ppp2ca, Ppp2r1b, Prdx1, Prdx2, Prodh1, Prps1, Psma1, Psma6, Psmc1, Psmc2, Psmd3, Ptgds, Ptgr2, Ptpn11, Pttg1ip, Puf60, Pyroxd2,
Rab11a, Rab11b, Rbm3, Retsat, Rgs2, Rheb, Rhoa, Rin2, Rnasek, Rnf10, Rnf114, Rock2, Rrad, Rraga, S100a9, Scn1b, Sdhd, Sertad1, Sesn1, Sik1, Slc25a20, Slc25a3, Slc25a4, Slc2a4, Slc3a2,
Slc40a1, Slc6a8, Sln, Snw1, Snx3, Sod1, Sod2, Sparcl1, Spry1, Spsb1, Srsf5, Stat3, Stmp1, Suclg1, Dst, Tacr1, Tagln, Tagln2, Tbce, Tcp1, Tcp11l2, Thada, Timm23, Tmed10, Tmed2,
Tmem252, Tmem82, Tmod1, Tmt1a, Tnfrsf12a, Tnnt2, Top1, Tpm4, Tpt1, Ttc1, Txnip, Ube2b, Ube2z, Ubl4a, Ucp2, Ugp2, Use1, Uso1, Usp2, Vamp5, Vapb, Vdac2, Vps25, Vps51, Xirp1,
Ypel3, Zfp36, Zfp36l1, Zfp36l2, Zfx

Down-regulated or lower (295):
Acadm, Acat1, Acsl1, Acta1, Actl6a, Acy1, Adamtsl4, Afg3l2, Akt1, Akt2, Alas1, Alas2, Alkbh3, Ankrd10, Ankrd9, Ap1s2, Arhgap21, Arl6ip5, Asb8, Atp2b1, Atp5f1d, Atp5mf, Babam2, Bckdhb, Bmal1,
Bola3, Bpnt1, Bri3, Btbd1, Bzw2, Casq1, Casq2, Cav1, Cavin2, Cavin3, Ccdc141, Ccdc80, Cd74, Cfap20, Chchd3, Chmp5, Clns1a, Col4a5, Col6a3, Cops2, Cops6, Cops9, Cox17, Cox7b, Cs,
Ctsl, Cxcl11, Dab2ip, Dcakd, Dcn, Dennd2b, Dhrs11, Dhrs7c, Dmac1, Dnajc15, Doc2g, Dsp, Dusp3, Dync1i2, Dynll1, Dyrk2, EDG2, Efnb3, Efr3a, Egln1, Ehd2, Ehd4, Eif4e2, Eln, Eps8,
Fads3, Fam120a, Fam32a, Fblim1, Fbxl5, Fbxw5, Fhl2, Fitm1, Flna, Fundc1, Fyco1, G0s2, Gpx3, Gspt1, Guk1, Habp4, Hacd1, Hcfc1r1, Hhatl, Hikeshi, Hk1, Hmgn3, Hnrnpm, Hrc, Hspa8,
Hspb3, Hspe1, Htra1, Ibsp, Igfbp5, Inha, Inpp5a, Ints14, Itga7, Itgb1bp2, Ivd, Jup, Kgd4, Kmt2b, Kmt5a, Larp4b, Ldha, Ldhal1, Lgals3bp, Lix1l, LOC100910558, Lrpprc, Lsm5, Ltbp4, Lum,
Macrod1, Marcks, Mavs, Mccc1, Mcrip2, Mef2a, Memo1, Micos10, Mknk1, Mlip, Mmp15, Mpc1, Mrfap1, Mrpl16, Mrpl28, Mrpl41, Mrps14, Mrps30, Mrps31, Mrps33, Mrps7, Mrps9, Msl3, Myadm, Nap1l4,
Ndufb10, Ndufb5, Ndufb7, Ndufb8, Ndufv2, Nid2, Nme2, Nptxr, Nrep, Obscn, Ola1, Pacc1, Pacsin2, Pcca, Pccb, Pcolce, Pcsk6, Pdia3, Pdp1, Pgam1, Pgk1, Pgp, Phldb1, Phpt1, Pitpnb,
Pkdcc, Pkig, Pklr, Plekhf1, Plpp3, Plxnd1, Polr2f, Ppp1r14c, Ppp1r18, Ppp1r3c, Prkar2a, Prp2, Prph, Psma4, Psmb3, Psme1, Pts, Pxmp4, Raly, Ran, Rangrf, Rapgef5, Rbbp7, Rbis, Rbpms,
Rcn3, RGD1561181, Rpl10, Rpl12, Rpl23, Rpl32, Rpl39, Rpl6, Rps11, Rps15, Rps17, Rps19, Rps20, Rps3a, Rps6, Rpsa, Rtl8a, Samm50, Scp2, Sdcbp, Sdhb, Selenof, Selenop, Serbp1, Sert1,
Sgcb, Sh3bgr, Skic8, Slain2, Slc12a7, Slc35f5, Smad5, Snapin, Snrnp200, Snrnp27, Son, Sorbs2, Sparc, Spink8, Spop, Srsf11, Ssr2, St3gal5, St3gal6, Stmn1, Sugp2, Sulf2, Sypl1, Tbca, Tfrc,
Tigar, Timm10, Timm13, Tle5, Tln1, Tmed9, Tmem14c, Tmem150a, Tmem256, Tmem38a, Tmpo, Tnni3, Tnni3k, Tns1, Tpm1, Tpm2, Tppp3, Trak1, Trak2, Trappc2l, Trim35, Trim63, Tsc22d4, Tspan3, Tuba1b,
Tubb4b, Ubr7, Unc119, Uqcrc2, Uqcrh, Urod, Usp28, Vdac3, Vegfa, Vim, Wdr1, Wdr13, Wdr83os, Wsb2, Xpo7, Ybx1, Ywhah, Zeb1, Zfand6, Zfp219
